# Oesophageal Tumours Grhl3 Cko GSE122175 1

Organism: Mus musculus
Source: Enrichr library RNAseq Automatic GEO Signatures Mouse
Set type: genes differentially expressed between conditions of a GEO RNA-seq study

Up-regulated or higher (250):
Mmp24, Nck1, S100g, Ckmt1, Dynlt1b, Eps8, Cldn1, Hmgn2-ps, Sema3e, Klf18, Tmprss4, Rps6-ps4, C1qtnf5, Zdhhc16, Gm12551, Slc35e4, Usp35, Usp16, Mkrn2os, Klk7, Serpinb1a, Rpl10a-ps2, Krt90, Creb3l3, Slc5a3,
Crnn, Gss, Evi5l, Ccdc71l, mt-Atp6, Dhrs9, Rap1gap, Samd8, Nqo1, Pitx1, Map7d1, Clca2, Larp1b, Galnt2, Uba6, Ppp2r5b, Krt1, Dlat, Serpinb2, Snx13, Sec24d, Tcp11, Smcr8, Atg2a, Gjc1,
Arhgap27, Cnksr1, Gm10182, Sh3bgrl3, Hap1, Ppif, Pspn, Mief2, Pfkfb4, Pigt, Senp5, Xlr4c, Tmem43, Appbp2, Nudt22, Abtb2, Tcim, Mt3, Gfpt1, Alas1, Sele, Itpkc, Lypla2, Idi2l, Tspan12,
Epgn, Crtc1, Hspa1a, Madd, Ap1s2, Akr1d1, Tmprss11e, Aipl1, Epb41l5, Cyba, Ptges2, Itprid2, Msln, Eda2r, Ptprn2, Gfer, Kif5b, Cltc, Prr9, Arid5b, 1810049J17Rik, Arhgap23, Atosb, Mctp1, Syngr2,
Atf3, Eif4a-ps4, Eml4, Tent4b, Ces2c, Stpg1, Gdf15, Pip5k1c, Snx6, Cdc27, 2310034G01Rik, Ubac1, Aco2, Mst1r, Mau2, Asap3, Klhdc3, Edn1, Ern1, Serpina12, Jund, Ces1h, Rela, Pi4k2a, Kcnk5,
Etnk2, Ndel1, Prnd, Cemip, Pik3c2a, Kif16b, Krt10, GM17661, Tepsin, Faap100, Poldip2, Gsto1, Ofcc1, Adat3, Zfp598, Ppp4r1, Tslp, Duox2, Homer3, Aplp1, Trmt44, Idi2, Crb3, Fcrl2, Sgtb,
Muc21, Maff, Pawr, Sqor, Grina, Rab11fip1, Adamts1, Gm9794, Lmbrd2, Grpel2, Lpin2, Ensa, Slc16a12, Qtman, Sprr2f, Piga, Cdk12, Cdc50b, H60c, Tob1, Mat2a, Sik3, Gclc, Ereg, Mafg,
Rnf24, Slc5a8, Prkcd, Ifi204, Ywhaq-ps1, Dennd5b, Artn, Gale, Kdm5d, Slc22a21, Zfp335, Aqp1, Cd274, Dok4, Rnasel, Eif2s3y, Uox, Map3k11, Ly6m, Ush1g, C1galt1, Atp6v1a, Mrgbp, Fitm2, Dusp18,
Klk2-ps, Ndrg4, Ifitm3, Calm5, Cebpd, Abhd17b, St14, Pard6b, Duoxa2, Gpaa1, Pigq, Cdc42bpb, Chchd4, Plp2, Brwd3, Apaf1, Il17c, Gm7334, Irx3, Tdh, Sema7a, Arrdc3, Agpat4, Ifi209, Prkx,
Alpl, Aplnr, Pip5k1a, Hs3st1, Hdac1-ps, Klf17, Hspb8, Mfn2, Trap1, Eif2ak3, Synj1, Agpat2, Lnpk, Git1, Xkr6, Slc1a1, Tppp3, Apol7a, Elf3, Gm5414, Rhpn2, Uty, Xlr4b, Oasl1, Ubb-ps

Down-regulated or lower (250):
2200002D01Rik, 4833439L19Rik, 4931414P19Rik, 6430571L13Rik, Aadac, Aadacl2, Aadacl2fm1, Aamdc, Ccr10, Adgrf4, Adm2, Aff3, Afmid, AI429214, Aldh1a7, Aldh3b3, Amotl2, Ankrd35, Anp32a, Anxa5, Apol7b, Arhgef18, Asb16, Atl1, Atox1,
Atp5me, Aunip, Bcl7a, Bkgd, Bmp3, Bmpr1b, Bpifc, Btg3, Calcoco1, Camsap3, Cbx3, Ccnd1, Ccser1, Cdc14a, Cetn2, Cfap57, Chl1, Cimip3, Cited4, Clec11a, Cnbd2, Col4a4, Crcp, Cspg4, Dcaf4,
Decr1, Defa-ps12, Deptor, Dhdh, Dipk2a, Dlg2, Dlg3, Dnase1l3, Egfl8, Eif1b, Elmod1, Elovl6, Entpd3, Etv5, Exo5, Fam3b, Fbln2, Fdx1, Fgfr1, Fhad1, Fhdc1, Flvcr2, Fndc9, Foxn1, Frmd6,
Fry, Gab1, Gdpd1, Ggh, Ghr, Gjb6, Glrb, Glrp1, Gm10288, GM11518, Gm12112, Gm128, Gm13092, Gm13835, Gm15452, Gm42715, Gm43110, Gm6161, Gm9696, Gnaz, Gne, Gng2, Gpc6, Gpm6b, Gpr15lg,
Gpr160, Gpr87, Grid2ip, Gucy2c, H1f0, Hdac5, Hebp2, Hexb, Hmgb3, Hmgn2, Hnrnpd, Hopx, Hrnr, Hsbp1l1, Ift70a1, Il18r1, Inpp5b, Iqce, Kalrn, Kcnab2, Kctd1, Rbp2, Krt78, Lfng, Lhfpl1,
Lipk, Lipm, Llph-ps2, Lpar3, Lpin3, Lrrc28, Lypd5, Map2, Map2k6, Mgarp, Mical2, Mif, Mocos, Mospd3, Mpped2, mt-Atp8, Muc15, Mycl, Myzap, Nav2, Ncoa3, Ngfr, Nhsl1, Nlrp10, Nrg2,
Nup42, Olfm2, Osbpl1a, Osbpl2, Otub2, Paqr5, Pclo, Pdpn, Pdzd2, Pet100, Pglyrp3, Phf24, Pias3, Pik3ip1, Pik3r1, Plxdc2, Polr3g, Prickle1, Prl8a9, Prss27, Psca, Ptger3, Pttg1, Pwwp2b, Pxylp1,
Rab30, Rasd2, Rassf9, Rbbp8nl, Rbp1, Rfx8, Rhebl1, Rida, Rnf207, Robo2, RP23-429G12.1, RP23-74O12.8, Rpl10, Rpl28-ps1, Rpl37rt, Rps12l1, Rps7-ps3, Samd5, Sbsn, Sdr9c7, Serpina3i, Sertad4, Sgip1, Sh3bp5, Sh3gl3,
Sh3tc2, Slc26a2, Slc2a5, Slc44a2, Smim13, Smpd1, Sorl1, Sox9, Spint2, Sprr1b, Sprr2j-ps, Sprr2k, Sprr3, Spry2, Sptlc3, St6gal1, Stfa1, Stx19, Tatdn1, Tecr, Tlcd4, Tmem265, Tmem54, Tmsb10, Tmsb4x,
Tnfrsf22, Tnfrsf23, Tomm7, Tpcn1, Tprg1, Trp73, Tspan6, Tspan7, Ttc39c, Ttll13, Tuba1a, Txndc16, Ubald2, Ugt1a1, Vmn2r55, Vsig10, Vstm5, Wdtc1, Xkrx, Yap1, Zfp266, Zfp395, Zfp846, Zmynd15, Zmynd8

Study: GSE122175
